# CPC004 VCAP 6H-BRD-A75409952 (wortmannin)-10.0

Organism: Homo sapiens
Source: Enrichr library LINCS L1000 Chem Pert
Set type: genes differentially expressed after treatment with a drug or compound
Resource: https://clue.io/

Up-regulated or higher (34):
AAGAB, ABL1, ACSF2, ACTB, AKR1C3, APOBR, APOE, ARHGAP28, ARID5B, ASMT, ATP6V1D, BLVRA, C5, CA12, CASP6, CCNA2, CDK2, CLEC4A, CLTA, CSTF1, CYP2A7, DSG2, GABRA4, HLA-DMA, LHCGR,
LOXL1, NAXD, NOTCH1, OLFML2B, PRCP, SORBS3, STX1A, SYK, XBP1

Down-regulated or lower (51):
- IL1R1 (interleukin 1 receptor type 1)
- PLEKHH3 (pleckstrin homology, MyTH4 and FERM domain containing H3)
- LIN7A (lin-7 cell polarity scaffold A)
- RPA1 (replication protein A1)
- FASTKD5 (FASTK mitochondrial RNA regulator 5)
- NPM1 (nucleophosmin 1)
- RREB1 (ras responsive element binding protein 1)
- SYNRG (synergin gamma)
- OGFRL1 (opioid growth factor receptor like 1)
- PAH (phenylalanine hydroxylase)
- PKLR (pyruvate kinase L/R)
- RIPK4 (receptor interacting serine/threonine kinase 4)
- LHX2 (LIM homeobox 2)
- WSB2 (WD repeat and SOCS box containing 2)
- PPP1R14B (protein phosphatase 1 regulatory inhibitor subunit 14B)
- CFLAR (CASP8 and FADD like apoptosis regulator)
- BLVRA (biliverdin reductase A)
- CLCA2 (chloride channel accessory 2)
- ENDOU (endonuclease, poly(U) specific)
- REEP4 (receptor accessory protein 4)
- NPEPL1 (aminopeptidase like 1)
- APOE (apolipoprotein E)
- ATXN2L (ataxin 2 like)
- PRAMEF11 (PRAME family member 11)
- TFCP2 (transcription factor CP2)
- GMFB (glia maturation factor beta)
- DDX31 (DEAD-box helicase 31)
- PHC1 (polyhomeotic homolog 1)
- B4GALT7 (beta-1,4-galactosyltransferase 7)
- BRD3OS (BRD3 opposite strand)
- PSG3 (pregnancy specific beta-1-glycoprotein 3)
- NRXN2 (neurexin 2)
- KCNA2 (potassium voltage-gated channel subfamily A member 2)
- RGS10 (regulator of G protein signaling 10)
- NRG1 (neuregulin 1)
- CDC5L (cell division cycle 5 like)
- KLHL22 (kelch like family member 22)
- HSPG2 (heparan sulfate proteoglycan 2)
- OGT (O-linked N-acetylglucosamine (GlcNAc) transferase)
- IDH2 (isocitrate dehydrogenase (NADP(+)) 2)
- OR10J1 (olfactory receptor family 10 subfamily J member 1)
- BTF3P11 (basic transcription factor 3 pseudogene 11)
- CASP1 (caspase 1)
- EDA2R (ectodysplasin A2 receptor)
- CAPG (capping actin protein, gelsolin like)
- WNT7A (Wnt family member 7A)
- BCL7A (BAF chromatin remodeling complex subunit BCL7A)
- IL27RA (interleukin 27 receptor subunit alpha)
- IFNA14 (interferon alpha 14)
- ZNF148 (zinc finger protein 148)
- SLC29A1 (solute carrier family 29 member 1 (Augustine blood group))
